Organism: Homo sapiens
Source: Enrichr library L1000 Kinase and GPCR Perturbations
Set type: genes differentially expressed after knockdown, knockout, mutation or overexpression of the named gene
Resource: https://clue.io/

Up-regulated or higher (300):
SLC6A2, FGF21, SEMA3D, HMGB3, DDX42, SLC22A3, DNAJC8, SLCO1B1, EDRF1, ELP5, DLGAP2, SIN3B, LINS1, TBL1X, INHBE, SULT2A1, CEP57, SLC25A17, HS2ST1, BTNL3, RAB28, NFAT5, LOC100127886, STRADA, BCKDHB,
SMARCA2, CDHR1, HAO1, STK25, TOB2, CYP2C8, ZNF343, ST13, TCFL5, HCCS, HOXB9, ZNF23, HLA-F-AS1, UMPS, GSG1, MRPL18, SLC17A4, HNRNPU, GPALPP1, IMPG1, CCL16, PCSK6, BBS9, MRE11, RDH14,
VGLL3, MORC4, SLC6A1, ANKS1B, TNFSF11, TSSC4, MEP1B, ZNF157, ADAR, THAP9, ZNF839, UTF1, NOC4L, G6PC1, RFC2, RASSF4, TSBP1, ADGRE3, FCAR, GOLGA8H, DYNC1LI2, C8B, FHL5, TRPC4AP, DDX52,
UCHL5, STX2, RANGAP1, JMJD6, ALDOB, SLC12A4, KLK15, CDC123, MYCBP, PTEN, LAS1L, GGNBP2, ARL1, PRPF4, PNLIPRP2, GNB1L, ZNF160, PAPPA2, USP27X, MAPK4, ZIC4, ABI3BP, RFX3, GTPBP1, ABCA5,
SFI1, LOC100130741, C11orf16, ACSBG1, DHX34, MKRN3, REST, LZTS1, SUPT4H1, FAM204A, ABCB11, C2orf68, KIF25-AS1, CDK2AP2, SCARB1, RAPGEF4, FECH, POU3F1, ZNF214, PNN, PID1, TRAPPC6A, RPA4, CENPQ, SH2B2,
CDC25C, CDC37, PAK4, GPLD1, PTTG3P, NPHS1, LARS1, KCNIP1, ABCD4, PLEK, DOP1B, RPS28, C17orf75, CYB5B, CPEB3, ATR, UNG, NADSYN1, NPAS2, ZNF180, MIA2, BBX, CEP152, RAG2, TBC1D22A,
KRTAP2-4, LETM1, GARNL3, KRR1, SOCS6, EAPP, SLC4A10, EIF4E, HSPH1, APPBP2, DRP2, LINC00472, KNG1, MCF2L-AS1, PPP4R4, MYO1E, DBT, HOXC11, GTF3C5, FTSJ3, LOC100506571, TEX28, TF, CHEK2, TCF25,
IL33R, VAV2, PHF14, LOC80054, ARHGAP26, KIAA0586, TIMM17B, CXCL12, DCAF1, RGS9, CCT6B, PPIAL4A, AHSA1, WDR73, TMEM177, TTC19, ETFDH, E2F2, LGALS13, DRD3, FAM182B, CDH9, CEBPA, ADH1C, TRIM66,
CERNA1, SPATA2, PAH, ITPK1, GRM7, ADH5, DDX4, BRPF1, MYO1C, OBP2A, EEF2KMT, RPS3A, LRRC59, SLC22A7, SMIM8, TMEM183A, BLZF1, CHAT, TUBA4B, TMEM8B, SIAH1, RPL10A, PRO2964, ZBTB22, PDE11A,
ELOC, NCALD, H2BC15, QKI, SCGN, SLC25A3, CFAP70, ZC3H4, H1-3, C1orf35, NIPSNAP1, ABHD6, SLC22A14, GEMIN7, GAP43, CORT, ULBP1, DCAF11, SLC10A1, LHB, RPS12, DYM, TXLNG, BPESC1, LYN,
APBA1, BZW2, NUDT7, SETDB1, KCNV2, IZUMO4, AVPR2, OR10C1, NSUN7, HACL2, RPL7, MAT1A, RFPL3S, SBNO1, LOC100134713, ONECUT2, RBL1, SLC19A1, RBFA, OPRL1, KRT24, PRR11, TRAPPC10, NCAPH2, RGS7,
SSTR4, PURA, UBE2K, NCR2, ATXN3, EEF1A1, PFKL, RPL23AP32, TACC2, OSM, GC, ASPSCR1, PPIA, ONECUT1, CACNA1G, SUGP1, HS3ST3B1, PAX1, C6orf120, FAM174B, UNC5C, ENG, HEXIM1, NR6A1, PURG

Down-regulated or lower (300):
A4GALT, AARS1, ABCC10, ABT1, ADAM19, ADGRL1, ADORA1, AFF4, AKAP6, AKT2, ALKBH4, AMELY, AMN, ANK1, ANKRD2, AP3M2, APBA3, ARHGAP5, ARHGEF10L, ARID4B, ARVCF, ASAP3, ATRAID, ATXN8OS, AVL9,
AVP, BAZ2A, BRD2, BTF3, CABP2, CBFA2T2, CBLL1, CD8A, CDH15, CEACAM21, CEMP1, CFAP74, CNOT4, CNR1, COL5A2, COPS7B, COX7B, CRELD1, CRHR2, CRYGA, CRYGC, CXCR3, CYP27A1, CYP2C19, DCAKD,
DHRS12, DHX38, DIAPH2-AS1, DNAJA3, DRD4, DSTYK, DTX4, DYRK1B, EFEMP2, EFHC1, EIF2AK2, EMSY, FAT1, FFAR3, FILIP1L, FLJ11292, FN1, FOXN3-AS2, GATA1, GDF15, GHSR, GLRA1, GNAI3, GNAS, GNG10,
GOLGA6A, GPR21, GPR31, GPR50, GRIP1, GRM8, GTF3C3, GTPBP2, GUCY2F, GYPE, GZMH, GZMM, H3C6, H6PD, HBP1, HCG26, HDAC5, HEPH, HILPDA, HIVEP3, HRH4, HRK, HTR6, HYOU1, IFNA10,
IFNA17, IFNA5, IKBKE, IKZF3, INAVA, ITFG1, JAK3, JPH2, KAT6A, KCNC3, KCTD2, KCTD20, KIAA0040, KIF20B, KIF2A, KIR2DL4, KIR2DS1, KIR3DL1, KPNA5, KSR1, LAMP2, LINC00260, LINC00474, LOC100130331, LOC100131532,
LOC92249, LRP1, LRRC14, MAFK, MAN1A2, MANBA, MAP1B, MAP2K4, MAP3K11, MAP7D1, MARK2, MECP2, MED20, MED9, MET, METTL25B, MGC4859, MIIP, MRC2, MRM1, MRPL13, MRPL40, MRPS14, MRPS18A, MTMR1,
MTR, MYO1F, MYO9B, MZB1, NAGLU, NCLN, NCR1, NDRG3, NENF, NEUROG1, NFKB1, NFRKB, NFYA, NIPBL, NOL8, NPHS2, NXN, OGDHL, OR3A2, ORAI2, OSBPL10, PAX7, PBX2, PCNA, PDE5A,
PDGFB, PHF2, PHF20, PHTF2, PLEKHH3, PLEKHM2, PMCHL1, POLG, POLR1D, POLR2J2, POU6F1, PPP1R11, PPP1R12A, PPP1R15A, PPY2P, PREX2, PRKAG2, PRKCA, PRM1, PSEN2, PSG2, PSG7, PSMD1, PTPRJ, PVT1,
PXN, RAD52, RASA3, RBM12B-AS1, RDH8, RENBP, RERE, RIPK2, RND3, RPL13, RPL22, RRBP1, RS1, SC5D, SCFD1, SCNN1G, SDC1, SETMAR, SH2D3A, SH3BGRL3, SIGLEC8, SIPA1, SLC15A3, SLC26A1, SLC26A10P,
SLC6A5, SMAD6, SMAGP, SMUG1, SNAPC5, SOX1, SOX11, SRCAP, SREK1, SRRT, SSH3, SSX7, ST3GAL2, STK38, SUN2, SUPT3H, SYDE1, TACSTD2, TAF4B, TAPT1, TAS2R9, TBC1D29P, TBX4, TCF3, THRAP3,
TICAM1, TMEM184C, TMEM248, TNFSF18, TPGS2, TPT1P8, TRAF2, TRIB1, TRIM46, TRMT2B, TRPC3, TRPM1, TUBA1A, TUBD1, TUBGCP4, UBC, UBTD1, UBXN4, UNC45A, USP10, VILL, VPS16, VSTM4, VSX1, WDR77,
XIAP, YWHAH-AS1, ZBED2, ZBED5, ZBP1, ZC2HC1A, ZDHHC18, ZFHX4, ZKSCAN4, ZNF133, ZNF202, ZNF254, ZNF280A, ZNF322P1, ZNF33B, ZNF35, ZNF41, ZNF510, ZNF512B, ZNF695, ZNF7, ZNF75D, ZNF783, ZNF821, ZSCAN32

Set: P2RY8 knockdown 96h HEPG2
